# zalcitabine

Organism: Homo sapiens
Source: DSigDB
Evidence: expression signature from Connectivity Map microarrays

Down in HL60 cells (5):
BUB1, CDC20, OR2B6, PLK1, PSRC1

Up in MCF7 cells (1):
- ZNF652 (zinc finger protein 652)

Down in PC3 cells (726):
AAMDC, ABCC10, ABCC5, ABHD2, ABHD5, ABI1, ABRAXAS2, ACACA, ADA, ADAMTS3, ADAMTSL3, ADCY7, ADGRG2, ADPRM, AFG3L2, AGA, AGFG2, AGL, AGMAT, AGO3, AGTPBP1, AHI1, AKR1C1, ALDH3A2, ALG13,
ALMS1, AMACR, ANGEL1, ANGEL2, ANKRA2, ANKRD12, ANOS1, AOPEP, AP1S1, AP3B1, APBA2, APTX, ARFRP1, ARHGEF7, ARID4B, ARIH1, ARL17A, ARL17B, ARMC8, ARRB1, ASAP1-IT1, ASMTL, ATAD2B, ATG5, ATM,
ATP13A3, ATP2C1, ATP5F1C, ATP7B, ATXN1, ATXN3, ATXN7, ATXN7L3B, AVL9, BBS4, BCL11A, BEX1, BICD2, BLVRA, BMAL1, BMP2K, BRAP, C10orf88, C1QTNF3, C1QTNF3-AMACR, C2orf42, C3orf52, C9orf40, C9orf78, CACFD1,
CAMSAP1, CARD10, CASP8AP2, CASP9, CBLB, CCDC68, CCNE2, CCNG2, CCP110, CCPG1, CD2BP2, CDC14B, CDC37L1, CDC42, CDC42EP2, CDK19, CDKN1B, CEACAM6, CELF1, CELSR2, CENPF, CENPN, CEP135, CEP350, CEP43,
CEP63, CEP68, CEP72, CEP76, CHD1L, CHST3, CINP, CLASP2, CLCN3, CLDN15, CNOT8, COL4A6, COMMD10, COPA, COPS8, CPD, CRCP, CREBZF, CSTF1, CTC-338M12.4, CTDSP2, CTH, CTPS2, CTSB, CTSK,
CTSV, CUL3, CWC25, CXADR, CXCL2, CXCL5, DBT, DCAF11, DCAF17, DCTN4, DCTN5, DENND3, DET1, DHDDS, DHRS2, DHX29, DHX9, DIDO1, DIP2C, DLC1, DLEU2, DLEU2L, DLG3, DLX2, DMAC2L,
DNA2, DNAAF4-CCPG1, DNAJB2, DNAJB9, DNAJC16, DNAJC6, DND1, DNPH1, DOP1A, DPY19L2P2, DPYSL3, DRC9, DSE, DUSP22, DYNC2H1, EDEM3, EEA1, EFEMP1, EFNA5, EFNB3, EHD1, EIF4A1, EIF4EBP2, EIF4ENIF1, EIF5B,
ELAVL2, ELF2, ELK1, ELOVL6, EML1, ENGASE, ENPP4, ENSA, ENTPD7, EPHB2, EPS15L1, ERAP1, ERCC8, ERG28, ERI2, ERLIN2, ERMP1, ETNK1, EXOG, EXOSC7, EXPH5, EZH1, FABP4, FAM13B, FAXDC2,
FBXL5, FBXO3, FECH, FGD6, FGF13, FKSG49, FNIP1, FOXC1, FOXN3, FUT4, FXYD3, FZD3, FZD5, GAA, GABBR1, GABBR2, GATA3, GCC2, GFPT1, GGA2, GGCX, GHR, GJA9-MYCBP, GM2A, GMCL1,
GNS, GOLGA8IP, GOLGA8O, GOSR1, GOSR2, GPD2, GPR107, GPR137, GPR176, GPSM2, GRK6, GRSF1, GTF3C3, H4C1, H4C11, H4C12, H4C13, H4C14, H4C15, H4C16, H4C2, H4C3, H4C4, H4C5, H4C6,
H4C8, H4C9, HAUS5, HDAC4, HDAC9, HDDC2, HDGFL3, HECTD4, HEMK1, HGSNAT, HHEX, HIBCH, HIC2, HMGCR, HMGXB4, HNMT, HOXA1, HOXA11, HOXA5, HRH1, HS2ST1, HSDL2, HSF2, ID2, ID2B,
IER3IP1, IFT38, IGHMBP2, IK, IL33R, INTS5, INTS6, IP6K1, IPPK, IQCB1, IRF6, IRS1, IRS2, ISL1, ITPR2, ITSN1, ITSN2, JADE2, JAM3, JRK, KATNBL1, KCNAB1, KCNJ8, KCTD20, KDELR3,
KDM7A, KIAA0485, KIAA0930, KIF5B, KLHL18, KPNA1, KRAS, KRTAP5-8, LANCL1, LETM1, LIN7C, LINC00273, LINC00339, LINC00667, LMBRD1, LOC100294341, LOC100506403, LOC100507577, LOC100996709, LOC100996724, LOC100996761, LOC402469, LOC81691, LONP2, LPCAT3,
LPIN2, LPP, LRIG2, LRP12, LSM5, LYPD3, LYST, MACROH2A1, MAGEA3, MAGEA6, MAGEH1, MALT1, MAMLD1, MAN1B1, MANEA, MANSC1, MAP3K14, MAPK13, MAT2A, MBD5, MED13L, MED27, MED6, MEF2A, MEF2C,
MEIS2, METTL3, METTL4, MEX3D, MFAP3, MGRN1, MGST2, MIA-RAB4B, MIA3, MID1, MID2, MIIP, MIR22, MIR22HG, MIR4680, MIR612, MIR943, MKS1, MMP14, MORC2, MOXD1, MPDZ, MPPE1, MPZL1, MPZL2,
MRPS12, MRPS18A, MRS2, MSANTD2, MSRA, MSRB2, MTCL2, MTF2, MTMR9, MTO1, MTSS1, MYCBP, MYO6, MZF1, N4BP2L2, NACA, NAP1L3, NBEA, NCBP3, NCK1, NCKAP1, NCOA3, NCOR1, NDE1, NEAT1,
NEBL, NECAP1, NEK2, NELFA, NF1, NFAT5, NFIB, NFRKB, NFYB, NIBAN1, NIPBL, NME3, NMRK1, NMT2, NR1D1, NR3C1, NRAS, NSUN3, NT5DC3, NUBPL, NUCKS1, NUDT4, NUP98, NXPE3, NXT2,
OARD1, OBI1, OGFOD2, OGFOD3, OGT, OSBP, OSBPL11, OSGIN2, PABPN1, PALB2, PAPOLG, PBX1, PCBP2, PCDHGB5, PCLO, PDCD4, PDCD6, PDE1C, PDE4DIP, PDK3, PECR, PEG3, PER2, PEX12, PEX13,
PGAP1, PHACTR2, PHC1, PHF2, PHF8, PIAS1, PICALM, PIGL, PIM1, PIN4, PKNOX1, PLAC1, PLCL2, PLEKHA5, PLEKHJ1, POLQ, PPFIA1, PPFIBP1, PPP3R1, PPP6R3, PRELID3A, PREPL, PRKX, PRKY, PRP4K,
PRR3, PRRC2C, PRRG1, PRUNE1, PSAT1, PSEN2, PSMD11, PSMD9, PSME4, PSPC1, PTBP2, PTBP3, PTER, PYROXD1, QKI, RAB23, RAB2A, RAB3GAP1, RAB40B, RAB4B, RABAC1, RABGAP1L, RABGGTB, RAD51D, RAP2C,
RAPGEF6, RB1, RBM48, RBPMS, RC3H2, RESF1, RETSAT, REV3L, REXO4, RFX5, RGL1, RGS4, RIPPLY3, RITA1, RNASE4, RNASEH2B, RNF38, RNFT1, RPL17, RPL17-C18orf32, RPL31, RPL37A, RPS6KA5, RSF1, RSL1D1,
RSRP1, RTN2, RUBCN, RUFY3, RUNX1, S100PBP, SALL2, SATB2, SAXO6, SCAMP1, SCAPER, SCG5, SCRN3, SCYL3, SDHC, SEC23IP, SEL1L, SEMA4C, SENP2, SERTAD3, SETDB1, SF1, SGSM2, SH3GL3, SHANK2,
SHROOM2, SHTN1, SIDT2, SIK3, SIKE1, SLC11A2, SLC25A11, SLC25A14, SLC25A16, SLC25A17, SLC25A37, SLC25A40, SLC29A1, SLC29A3, SLC2A10, SLC30A1, SLC30A3, SLC31A2, SLC35D1, SLC38A6, SLC4A7, SLK, SLTM, SMAD2, SMAD4,
SMARCA2, SMARCD2, SMPDL3A, SNORA48, SNORA67, SNORD10, SNORD45A, SNORD45B, SNORD45C, SNORD58A, SNORD58B, SNORD58C, SNX24, SNX4, SOBP, SOCS5, SP110, SP140L, SPAG16, SPATA2, SPCS3, SPEN, SPR, SQSTM1, SRBD1,
SRD5A1, SRGAP2, SRGAP2D, SRPK1, SRPRA, SRSF10, SRSF11, SSX2IP, STK17A, STK25, STRN3, STX2, STX7, STYK1, SUN1, SURF1, TACC2, TAP2, TBC1D19, TBC1D22A, TBC1D3P1-DHX40P1, TBCD, TBL1X, TBP, TBXA2R,
TCF4, TESK2, TEX261, TFAM, TFPI, TGFBRAP1, TGIF2, TGOLN2, THAP1, THRA, TJAP1, TMCO6, TMEM168, TMEM186, TMEM208, TMEM268, TMEM70, TMOD1, TMSB15A, TMSB15B, TNFAIP8, TNKS, TOGARAM1, TPK1, TRAF6,
TRAPPC2, TRIM32, TRIM52, TRMO, TRMT2B, TSFM, TSPAN9, TSPYL2, TSTD2, TTC17, TTC28, TTC31, TTLL5, TUT7, TWF1, U2SURP, UBAP1, UBE2B, UBE2D4, UBE2I, UBE2J1, UBE3B, UBFD1, UBXN7, URB1,
URI1, UROD, UTP14C, UTP18, UTP25, VASH2, VCAN, VDAC3, VPS13A, VPS37A, VPS41, VSIG10, WDFY3, WDHD1, WDR48, WNT6, WRN, WT1, XK, YAP1, YTHDC2, YWHAZ, YY1, ZBTB14, ZBTB24,
ZBTB5, ZC3H14, ZCCHC4, ZFC3H1, ZHX2, ZKSCAN4, ZMYND11, ZNF112, ZNF134, ZNF174, ZNF200, ZNF211, ZNF236, ZNF239, ZNF24, ZNF26, ZNF264, ZNF3, ZNF432, ZNF45, ZNF500, ZNF576, ZNF696, ZNF764, ZNF804A,
ZSWIM8-AS1

Up in PC3 cells (901):
TACR1, PARD6B, PTPN22, EPB41, TTC22, MAU2, ZNF550, FUT7, LAMA4, GABRA3, EPHB1, DEF6, GC, IGHD, H3C10, FAM182B, PSMD5, TARP, TCIM, SEPTIN5, DUX4L5, SLC11A1, SPATA1, H3C1, NRAP,
BLVRA, ABCC6, IGLV1-44, NRXN2, CLCA4, ST8SIA3, CFTR, LYZ, PMS2P1, ZNF460, H4C14, PLEKHS1, ADGRF5, HPR, NME8, SAGE1, PVR, CFB, FOXD3, UGT2B17, CPM, CFAP70, SNORA67, POU3F3, KHDRBS2,
ARTN, VWA7, DRD3, BBOX1, GOLIM4, BGN, TF, FGF8, KCNQ2, KIF25-AS1, CNN3P1, LPA, APOB, TEKT2, MTSS1, MYH13, PDIA2, HLA-DRB4, MDM2, SFI1, BMPR1B, HCG9, SPRR2C, IGLV3-19, DUOX1,
SLC16A6, ADRA1B, ZNF80, DOCK10, LSS, FAM27B, CAMK2A, HNMT, BTF3P11, CAVIN3, PRDM2, EPX, CYP3A43, MAP2K5, RPL23AP22, KCNG2, SH2D1A, AFDN, SPX, CREBBP, H3C2, FCER2, H3C8, IL3, ABAT,
ST6GAL1, CXCL11, SMG7-AS1, PSTPIP1, PPP1R3A, DSPP, DLGAP4, SIRPG, MBNL1, RGS6, SMOX, IGK, CAMK1D, APBB1IP, SI, KCNH6, KCNC1, PCDHA9, IL4, XAGE1B, CYP39A1, KRT12, ITGB3, MYT1L, COL4A3,
RNF6, TFR2, TRAK1, CFHR1, PTPRJ, SNRNP200, PMS2P5, FAM215A, DAB1, TIMM8A, ABCB11, LDLR, TNNC1, PPEF1, TRPC7, F7, DOCK2, PML, ATXN3L, LOC202181, PTPRN, MIR622, GASK1B, DAZ1, AZGP1P1,
LRTM1, SOX5P1, H4C3, GRM8, GNLY, MAGEB4, ACADL, APOH, PCDH7, H4C12, PDE4DIP, EEF1DP5, PAPOLB, DKKL1, ABCC8, SPRR1A, MFAP5, MMP16, MTA1, DAZ4, LEP, ZNF780B, PRDM12, KIR3DL1, ASAH1,
ADGB, DUX3, UGT1A9, BCAT1, MAPK8IP1, LOC653513, NEUROG2, IGHG1, SGCD, PTPRB, MORC1, CA4, IRAK3, FUT3, KIR2DS3, CCDC198, ADGRL4, TMEM74B, SLC6A2, MYH6, JUP, MAB21L2, VSTM4, CAPN3, DPT,
CCN5, NCF4, MAP3K1, MUSK, HOXB8, LINC01558, ENPEP, PRH1-PRR4, MYH4, SAMD9, TSGA10, SNORA66, ANKRD53, JCHAIN, FETUB, GNMT, GBP1, FARS2, GUSBP9, IFNA1, ANK2, OSBP2, MAGI2, CXCL14, TSPY8,
ATP1A2, PSD4, HHLA2, TNFRSF10D, NHERF2, EVI5, SPANXC, TACR3, CLEC2B, LCK, TSR3, CHI3L1, NRXN1, CNOT4, AOC1, BCL2L1, TMPRSS4, CD1D, ADAM2, SLC6A9, TFAP2A, PSG4, KCNJ9, CEACAM1, POMC,
PPIAL4C, TRO, GPR75, FOXL1, NDUFAF5, PLN, ATRNL1, MAP1A, BARX1, TTLL1, MIR631, INTS15, CHRNA1, ALDH3B2, CCDC70, KCNB2, TFAP2B, CDKL5, MYBPC1, PAX8, MSMB, KMT2D, ATP5MC2P1, GDF10, CSN2,
PA2G4P2, CALML5, TSPY3, ADRB1, OLIG2, RAB5C, KCNK3, SOX2, RIC3, CLCA2, CLCN1, PLCH1, PRH2, CKM, TRDV3, RRAD, HTR7, RREB1, APPBP2, RPS29P28, LZTS1, CXCR2, TBCAP2, KYNU, FGF14,
IL1RAPL2, SSX1, IDS, PITPNM3, H4C1, EMX1, SLC6A1, POU6F2, LILRB5, IGKC, HMGB1P17, NMUR1, INS-IGF2, HOXB7, CAMTA1, PHF24, IRAG2, ORM1, ARMCX1, LYVE1, SERPINB10, LOC100996724, H4C2, SLC28A2, H4C15,
GABRA5, CEACAM7, LIG3, RUFY3, CACNA1A, SSX4B, CSH1, SERINC2, AMY1B, CSF1, AMACR, EDNRB, FRMD4B, DST, SPRR2B, CASS4, CNOT3, APOA2, RHO, ZSCAN12, NEIL1, CNR1, MAF, PTPRD, ACTG1P4,
POPDC2, S100A8, LCE2B, H3C3, PLCB1, SLC6A14, GPR88, SCN7A, FEZF2, AFF3, TSSK1B, FAM27C, NUP62, XCL1, GP2, PEX3, CHRM4, MTMR3, H4C7, HDLBP, FRS3, CARF, FYB1, KLHL41, ID4,
TSC22D3, PPFIA2, H4C9, BFSP1, OSBPL10, H4C11, SCG3, ZYX, CFH, BMP8A, IGHG2, SUPT20H, ABO, DLX6, GALR1, TBX2, NECTIN1, TMEM144, VENTXP1, ZC3H7B, PRM2, CCL23, IFNA6, PLA2G5, E2F2,
MYRF, ERVK3-2, PADI4, CRH, DUX4L3, ZNF81, FCGR3B, FAM149A, ZNF155, CD8A, H4C4, PIWIL1, GTPBP1, PPIAL4G, PLLP, SERPINA1, ANGPT2, MRE11, CR1, NEUROG1, IGHV3-47, CELSR1, VAV2, POM121L9P, NHLH2,
PKD1P1, APOBEC3F, ADAMTS8, GZMB, DUX4L2, ATP11A, C5AR1, SSTR2, CROCC, OXT, ADCY8, NPPB, TTC39A, CDKL2, N4BP2L1, EXOSC1, TPP1, IRF5, TNNT2, LILRA5, COPG2IT1, BRINP1, HOXD13, PRLR, KRT23,
KIR3DL2, SERPINF1, SNORD21, PTEN, DUX4L8, ACTL6B, TSPY1, SIX3, NTN1, ZNF334, SH3PXD2A, ADARB2, CD68, WNT3, KRTAP1-3, RBPMS, HPD, RAB31, NRXN3, FAM13C, ERG28, MYL7, ATF6B, PHF2, KCNMB1,
CSH2, OR2F1, IL1RN, MRPS11P1, HAVCR1, CAMK2B, ZNF44, CACNA1E, TSPY4, SEPT5-GP1BB, ST8SIA5, SAP30, FNDC11, DUX1, SCNN1A, H1-5, DUX4L7, KAT8, CCN4, CYP4F2, B3GALT2, MAPK4, GRAP2, BMP3, BICD1,
SNED1, CD3G, EFCAB6, SMR3A, CASP1, SHCBP1L, FLT3LG, H3C7, NR5A2, CYAT1, H4C8, CADM4, PRB1, CPN1, SLC4A7, MUC5AC, BFSP2, TRPC2, LY75, TEX13A, KCND3, H3C6, POM121L8P, PLG, HOXB9,
HLA-DOA, RAG2, COL6A1, CCL7, GRM4, PNLIP, RALGPS1, NKX6-1, SIGLEC8, ACSL6, DOK4, LOC57399, DUX5, EMILIN1, GAD2, ARHGDIA, CBARP, SEMA3D, LIMD1, RCVRN, H4C6, TEF, AQP4, CACNA1G, IGHG3,
DMC1, EEF1A2, ALDOB, CCDC28B, ANGPTL2, DLGAP1, PDE12, ANKRD36BP2, NOTCH4, REPS1, CD84, YWHAE, RARA, HBA2, IFIH1, SPANXD, GALR2, TRIM29, PPARA, RERE, COMP, AMY2B, RGS14, SYT5, EDN3,
WSCD2, MROH7, RGS1, CYSLTR1, IKZF1, IGHA2, INPP5D, PCYT1B, PDCD4-AS1, S100A7, ALPP, SEPTIN4, TEX13B, H3C12, ZBTB16, UGT1A8, TUBB7P, TRIM15, ITGB6, ALDH6A1, IGHV3-66, IGHV3-72, NPY, NAALADL1, FABP7,
MSR1, SMA4, GPR17, GUCA2A, LOC441259, CST2, NPVF, OAS1, FCGR3A, SGCA, TBX5, UPB1, EPB41L4A, ERBB2, ADAM22, C1RL, CYP4F3, FLI1, IGHV4-31, EFCC1, H4C5, KCNV2, VGLL1, GPC1, TNNT3,
H3C4, IGHV3-53, GYPC, DDX28, HNF4A, POM121L4P, SBNO2, SPANXB1, HOXD3, ADRA1D, ZNF682, DAZ3, NAG18, SEC14L3, CYP2E1, MEG3, HGF, TSPY10, DNMT3L, TNK2, GJA3, PICALM, H3C11, IGHM, AFF1,
ENTPD5, JUND, FGA, C1QB, VDAC1, HGFAC, GZMM, BTN3A3, POM121L10P, CASP5, H4C13, GSC2, SZT2, MELTF, IL2, VSNL1, COL2A1, PAK1, CRYBA1, BTNL8, CHRNA4, ACHE, AZGP1, DAPK2, LYST,
GGA2, ZNF257, AKAP6, MERTK, PMS2P6, LARP7, CSHL1, CLCN7, LOC727983, LOC100996761, TMX4, KSR1, CC2D1A, LY9, OPRPN, NR2E3, SPATA31C2, UBE2B, IFT140, ITGAL, CEBPE, FCAR, CCL5, SULF1, DIAPH2-AS1,
POU4F3, DUX4L4, CD300A, TMSB4Y, PDPN, FGFR2, MYH7, PPP4R3A, SLC2A2, TJP3, CRLF1, MED16, ST3GAL2, RNASE1, DNAJC6, LOC100287576, PLCE1, PRKAG2, MAGEA11, LIN7A, FCGR1A, ZNF771, SPAG8, RGCC, TNFAIP6,
LILRB2, NRG1, FBXO24, SSX4, KLHL22, SPACA9, FABP1, ATP8A2, RPL5, PCDHA2, IGHV5-78, CALR, RGS9, MYO7B, HCK, GNRH1, HBA1, POLH, PTGER3, GNRH2, ABCB4, LRRC23, NPAS1, PILRA, BRDT,
DGKI, GUSBP15, IMPG1, CACNA1S, HAMP, KCNJ13, AMBN, SCN2B, AQP6, GH1, BMP7, LUM, CEACAM21, MBD2, TRBV5-2, NFE2, EPHA3, NTM, GFAP, IGLC1, ADCY10, WIPF1, HOXA6, CD6, BLK,
PTPRC, IL17B, KCNK13, ANKRD40CL, FLJ13224, PLD1, KRT8P17, ABCB6, SLC14A2, HCRTR2, IL5, TLX2, SULT1C2, TNP1, KRT17, IGHV3-23, SVEP1, CCND2, KMT2A, ZNRF4, DUX4L6, TRPM1, RBBP4P4, OTOF, ZBTB7A,
HIP1, TREML2, RASL10A, CBX4, RARRES1, EPO, MUC5B, LCP2, TNP2, DLX4, ESR1, GP1BB, FRMPD1, KRT14, GLRA2, SKIL, IGHA1, CCDC40, ELOA2, SEZ6L, RARB, MASP1, CD40, SLC22A7, KANK3,
AMY1C, RASA3, CACNG2, ABCC9, KLK3, IL37, SERGEF, GAP43, POM121L1P, IRX5, ICAM5, LPAL2, MLLT10P1, RS1, TAF4, NAGLU, LILRB4, TSSK2, CALY, PBRM1, LLGL1, PCDHB17P, CYP4A22, PTPN21, NCR1,
MYO7A, IGF2, STK3, PDE3B, ORM2, VPS45, NCAM2, PECAM1, POFUT2, TFPI, DAZ2, BRF1, KLF9, IGH, DMP1, IL4I1, CWH43, MIR1257, ARHGEF10, EGOT, GH2, PRB3, ZNF415, CLEC5A, SLC25A4,
AMY1A, MAPRE3, SLC7A8, KCNQ1OT1, AMY2A, ZFP36L2, IVD, YWHAH-AS1, GUSBP3, TSKS, RNASE2, H4C16, PRH1, DUX4, CD28, MYH3, SPTBN5, GPX7, SOX14, ITGB8, PPIAL4A, DCLK2, GNGT1, BPY2, CXCL13,
LOC101060181
